# BRD-K29668683_-666_HEPG2_6.0_h_10.0_um

Organism: Homo sapiens
Source: Harmonizome dataset LINCS L1000 CMAP Signatures of Differentially Expressed Genes for Small Molecules
Set type: small molecule perturbation
Association: gene-small molecule associations by differential expression of gene following small molecule perturbation
Measurement: gene expression by L1000 assay

Increased expression (41):
1060P11.3, ATF3, CEP15, CHN1, CLGN, DEGS1, EXT1, FGFR2, GALNT3, GJA1, GRB7, HBB, HLA-DQA1, LAMP2, LOC100505650, MECOM, MUC16, NPTX2, PIK3CA, PLP2, PPOX, PTK2, PTPRF, QPCT, RAI14,
RND3, RPA2, S100A8, SEL1L3, SNX13, SPRED2, SRGN, SSBP2, STK26, TFAP2A, TIMP1, TMEM158, TRIM2, TUSC3, UTP14A, VTCN1

Decreased expression (39):
ADRB2, AGT, AKAP12, AKR1B10, AKR1C1, AKR1C2, ALDH1A1, CA12, CDA, CEACAM6, CRIP1, FOSL1, GMDS, IFRD2, KCTD12, LAPTM4B, LGALS3BP, MARCKS, MUC5B, NRIP1, PHLDA1, PTX3, RRP12, SERPINA1, SERPINE1,
SET, SLC16A1, SLC16A3, SLC2A5, SPATS2L, STOM, TFF1, TFF3, TGFBR2, THBS1, TIMP3, TNPO1, WSB1, ZBTB35
